Organism: Homo sapiens
Source: Harmonizome dataset Carcinogenome Chemical Perturbation Carcinogenicity Signatures
Set type: small molecule perturbation
Association: gene-small molecule perturbation associations by differential expression of gene following small molecule perturbation
Measurement: gene expression by L1000 assay

Increased expression (28):
E2F2, P4HTM, HSPA1A, SATB1, CBR3, BACE2, ABCC5, RAP1GAP, CXCL2, MAP7, ST3GAL5, NOL3, CARMIL1, DIPK1A, GNAI1, CD40, KHDC4, NOSIP, TREM1, SNAP25, ABHD6, UBE2A, CRTAP, PPM1H, PDGFA,
ZNF589, DNAJB1, TEX10

Decreased expression (14):
LDHD, PCNA, SUPV3L1, TLCD3A, IARS2, DNAJC15, SPAG4, VAT1, SLC7A5, TLR4, CCNB2, TXNDC9, CTNND1, PECR

Gene list: CRCGN014_HEPG2_3H:I06
ITE 20.96 um perturbation at 3 h in HEPG2 (Carcinogenome)
